Set: Methyl Salicylate-444 mg/kg in Corn Oil-Rat-Kidney-1d
Species: Rattus norvegicus
Database: Enrichr library DrugMatrix
Set type: genes differentially expressed in rat or human cells and tissues after a compound
Resource: https://ntp.niehs.nih.gov/drugmatrix/

Up-regulated or higher (297):
Aadat, Abcb10, Abcc4, Acaa1b, Acaa2, Acadvl, Acly, Acox1, Acsl1, Acsl3, Acss2, Acta2, Adh1c, Adora3, Adtrp, Agpat1, Akr1b1, Akr7a3, Aldh3a2, Ankrd13c, Ankrd37, Apoo, Aqp4, Arhgap27, Atp1b1,
Atp2b1, Atp5f1c, Atp5mf, Atp6ap2, Atp6v0b, Atp6v1a, Atp6v1h, Bag1, Banf1, Bcap31, Brd3, Bri3, C13h1orf116, C1qbp, Capg, Cdc50a, Cdc50b, Cdh1, Cdkn1c, Chchd4, Chd1l, Chdh, Churc1, Ciao2b, Ciapin1,
Cisd1, Cisd3, Clcnka, Cmbl, Cnn3, Col4a5, Cox5a, Cpne3, Cpt1a, Cpt1b, Crat, Creg1, Cryab, Csde1, Cstb, Cth, Ctsh, Cxcl12, Cyb5a, Cyb5b, Cyp2e1, Dazap1, Dcn, Ddx6, Decr1,
Dnajc8, Dpp7, Dsp, Dus1l, Dusp2, Eci3, Eef1b2, Egln1, Ehhadh, Epcam, Ephx1, Esd, Etfb, Etnk1, Ewsr1, Fads1, Fam120a, Farsb, Fbl, Fh, Fibp, Ftcd, Gabarap, Gal, Galnt2,
Gars1, Gclm, Glod5, Glul, Glyatl2, Gpha2, Gpx2, Gpx3, Gsta2, Gstm1, Gstt3, Guk1, H1f0, Herpud1, Hif1a, Hipk1, Hk1, Hmga2, Hmgb1, Hnrnpk, Hprt1, Hrg, Id1, Id4, Igfbp5,
Immt, Inhbe, Ip6k1, Irf7, Isyna1, Itgb1, Itm2c, Ivns1abp, Jade1, Jtb, Kansl2, Kcna2, Lad1, Lamtor1, Laptm4b, Ldha, Ldhb, LOC103690178, LOC690109, Lrpprc, Lsm14a, Macrod1, Mag, Mapk6, Mcrip2,
Mfn2, Mgp, Mgst1, Mif, Mknk1, Mmp2, Mrpl28, Mrps35, Mrps7, Msl2, Mtarc1, Mxd4, Nap1l1, Naxe, Ndel1, Ndfip1, Ndufa3, Ndufaf8, Ndufb11, Ndufs2, Nlgn2, Nme2, Nnt, Npc2, Npm1,
Nr1d2, Nudt4, Nupr1, Ovca2, Pcbp1, Pck1, Pecr, Pfdn2, Pgam1, Pgap6, Phb2, Plod2, Plpp3, Pole4, Popdc2, Ppp1cb, Ppp1r1a, Ppp1r1b, Ppp2cb, Psmd11, Psme1, Ptcd3, Pts, Pttg1ip, Puf60,
Purb, Qki, Rab11b, Rab5if, Rab6a, Rai14, Rbis, Rbp1, RGD1561181, RGD1565157, Rnf128, Rnpep, Rpl10, Rpl21, Rpl23, Rpl32, Rpl6, Rps17, Rps19, Rps20, Rps3a, Rps6, Rps8, Rraga, Rrp7a,
Rtl8a, S100a1, S100a4, S100b, Sat2, Scd2, Sdf2l1, Sdhb, Secisbp2l, Selenoh, Sephs1, Septin4, Slc17a5, Slc25a10, Slc25a30, Slc38a2, Slc38a3, Slc4a11, Slc4a4, Slc6a18, Slco4a1, Smagp, Smpd1, Snn, Snw1,
Sox18, Spns1, Spp1, Spp2, Stat3, Suclg1, Sulf2, Tacr1, Tacstd2, Tdrd7, Tfrc, Timm10, Tmcc2, Tmed10, Tmem50a, Tnc, Tprg1l, Tpt1, Tsc22d3, Tsc22d4, Txndc12, Txnip, Uap1l1, Ube2b, Ube2r2,
Ubl3, Ufsp2, UGT1A6, Umod, Uqcrh, Urod, Use1, Usf2, Uso1, Usp2, Vdac3, Vegfa, Vmp1, Vps51, Wdr12, Wsb2, Xylb, Ybx3, Zbtb7a, Zfp36l1, Zfp524, Zfx

Down-regulated or lower (303):
Nt5e, Cela1, Hspbap1, Tcea3, Dusp11, Dram2, Akr1a1, Apcs, Slc3a1, Yipf1, Tarbp2, Kiaa1191, Grpel1, Ccs, Fbxw5, Anpep, Dph3, Pfdn5, Eif4e2, Cd63, Copb2, Mpnd, Rnaset2, Ndrg1, Cndp1,
Fuom, Cops9, Slc39a8, Ibsp, Fxyd2, Crtap, Mrpl17, Sert1, HIST1H4B, Proc, Rpl12, Bex3, Dao, Cdhr5, Erp29, Prph, Comt, Enpep, Selenof, Uqcrc2, Thnsl2, Rbm8a, Psmb3, Pold4, Olfml1,
Mrps25, Fth1, Acsm2, Mpst, Cx3cl1, Lamp1, Scnm1, Cox19, Crym, Arpc1a, Dctn5, Tcp1, Cdk1, Ces1c, Wdr1, Prxl2b, Calml4, Cotl1, Txndc15, Slc22a12, Psph, Amacr, Vps29, Abhd14a, C5h1orf210,
Cyp2c11, Tmem256, Atp6v1f, Tmem176a, LOC302085, Iah1, Psat1, Pitpnb, Ddc, Prodh2, Nrep, Dio1, Dpys, Elovl1, Bkgd, Vps25, Tmem126a, Gsta3, Slc44a4, Gucy1b2, Sult1c2a, Tgm2, Rab11a, Msrb1, Plbd2,
Gdi2, Hao2, Kifc1, Slc29a3, Kynu, Fahd2a, Ppp1cc, Mrpl16, Arf4, Klc1, Yipf5, Urah, Ppfia4, Serf2, Ranbp1, Slc3a2, Wfdc2, Tubb4b, Nfe2l2, Pdrg1, Trim35, Atp5f1d, Mrpl53, Nr2f6, Dnpep,
Pnp, Hnmt, Slc16a1, Plac8, Slco1a1, Srsf5, Fbxo9, Dmgdh, Pah, Txn1, Slc7a12, Dnajc15, Hoga1, Slc35b3, D2hgdh, Lactb2, Nit2, Gc, Acadm, Atrnl1, Skap2, Lrpap1, Mrps24, Lias, Mrps33,
Hspa8, Scoc, Slc22a1, Nap1l4, Khk, Ttc1, Afg1l, Cd74, Sparc, Mbd3, Hsd11b2, Ddx24, Gng13, Haao, Adi1, Fmo1, Tuba1b, Bckdhb, Tbca, Ninj1, Aqp7, Pabir1, Pyroxd2, G6pc1, Acat1,
Pfdn1, Slc35b4, Lmcd1, Rab29, Pgrmc1, Aspa, Pdzk1ip1, Cyp4a8, Ndufb8, Abhd17c, Ces1e, Ehd1, Sec31a, Pdia3, Cox7a2l, Bnip3l, Ndufb10, Rufy3, Tmlhe, Mpc1, Park7, Igsf11, Gatm, Fbp1, Pkig,
Rida, Grhpr, Entpd4, Slc22a2, Fahd1, Fbln5, Tagln2, Bmal1, Trir, Atp6v1c1, Espn, Sptbn1, Htra1, Echs1, Ethe1, Ncbp1, Snx5, Kank1, RT1-Da, L3hypdh, Upb1, Ezr, Hspe1, Uck1, Atp5po,
Slc19a1, Fcgrt, Tram1, Micos10, Son, Clk4, RGD1563521, Agxt2, Glmp, Sod1, Dhrs1, Kmt5a, Abhd14b, Efr3a, Mrps23, Nedd8, Nubp1, Zeb1, Hsbp1, Osbpl9, RGD1564906, Inpp5f, Bend5, Ak3, Pccb,
Pllp, Camk1, Mesd, Cltrn, Tff3, Tnpo3, Parp16, Pnrc1, Slc22a18, Tmem14c, Dusp7, Cwc27, Tsc22d1, Lamp2, Cd302, Cbs, Rab3ip, Stmp1, Tmem223, Cycs, Acy1, Fmo3, Cnpy3, Taldo1, Rnf5,
Ctnnal1, Rarres2, Galnt11, Idh3g, Selenop, Psma4, Eif4g2, Atp5pb, Bsg, Camk2n1, Rhoc, Rpl10a, Ccn2, St3gal6, C18h18orf32, Cxcl16, Aldh6a1, Slc37a4, Fn3k, Nit1, Dcxr, Canx, Defb1, Cope, Dohh,
Ldhd, Cpq, Lrp2
